AD Down-Regulated Genes In Choroid Plexus GSE110226
Homo sapiens, Enrichr library HDSigDB Human 2021

Study: GSE110226
Set type: gene signatures collected for Huntington's disease research
Resource: https://www.hdinhd.org/

Genes (748):
ABCA5, ABCB1, ABCC4, ABCG2, ABHD10, ABHD11, ABI3BP, ABRAXAS1, ACADSB, ACAT1, ACSL6, ACTR8, ADAM12, ADAMTS12, ADAMTS6, ADAMTSL1, ADD3, ADH5, ADK, AGBL2, AGK, AGPS, AHCYL2, AIFM3, AK1,
AK7, AK8, AKAP14, AKAP7, AKR7A2, AKR7A3, AKR7L, AKTIP, ALDH1A1, ALDH3A1, ALG13, ALKBH8, AMACR, ANAPC1, ANGEL2, ANGPTL3, ANKRA2, ANKRD28, ANKRD29, ANKRD45, ANKRD50, ANKRD7, ANTXR1, ANXA4, APH1B,
APOA1, APOBEC4, ARHGAP12, ARHGAP28, ARHGEF28, ARL4A, ARMC2, ARMC8, ARMCX5, ARPIN, ART3, AS3MT, ASB9, ASF1A, ATE1, ATG10, ATP23, ATP2C1, ATP5MC3, ATP8A2, ATP9B, ATPAF1, B3GALNT1, BBS2, BET1,
BEX4, BMP5, BMP6, BPHL, BPI, BRD10, BROX, BRWD1, BUB1B, C1GALT1, C1QBP, C1QTNF7, C8orf44-SGK3, CA4, CAAP1, CAB39L, CABCOCO1, CACNA2D3, CALB1, CALCRL, CAPN7, CAPRIN1, CAPSL, CARF, CARMN,
CARS1, CBLN4, CCDC169-SOHLH2, CCDC170, CCDC171, CCDC39, CCDC60, CCDC8, CCNA1, CCNJ, CCT6B, CD248, CD300LG, CD36, CD96, CDC23, CDC42EP3, CDNF, CEACAM21, CEBPZOS, CEP57L1, CEP68, CEP83, CEP97, CETN3,
CFAP126, CFAP161, CFAP300, CFAP47, CFAP57, CFAP73, CGREF1, CHODL, CHP2, CHRM2, CIAO2A, CIMAP1C, CIMAP3, CIMIP2B, CIRBP, CLASP2, CLHC1, CMBL, CNTLN, COL10A1, COL19A1, COL9A1, COLQ, COMMD8, COPS8,
COPZ2, COQ10A, COQ3, COX15, CPA3, CPA4, CPLANE1, CPNE3, CRADD, CRHBP, CRISPLD1, CROT, CTBS, CTSG, CTSO, CTTNBP2, CTXN3, CUL2, CYB5B, CYB5D2, CYB5R2, CYP2B6, CYP4X1, CYP51A1, CYSLTR1,
DAB2, DAND5, DAP3, DBR1, DBT, DCT, DDX52, DEFB124, DEUP1, DHRS11, DLAT, DLD, DLGAP3, DMAC1, DMAC2L, DMGDH, DMKN, DMRT1, DNAAF1, DNAAF10, DNAAF4, DNAH12, DNAH14, DNAI3, DNAI7,
DNAJC30, DNPH1, DPH6, DPY19L2, DPY19L2P1, DPY19L2P2, DR1, DRC2, DRC8, DRC9, DSTN, DTD2, DTWD2, DUS4L, DUSP19, DYNC2LI1, DZANK1, DZIP1L, EBAG9, EBF2, ECM2, EEF1A1, EEF1A1P5, EFCAB6, EFHC2,
EGFEM1P, EGFL6, EIF5A2, ELL3, EMCN, EML1, EML4, EML5, ENO4, ENY2, EPAS1, EPHX2, EPM2AIP1, ERLIN2, ESCO2, ETFBKMT, EXOC6, EXOSC6, F3, FAH, FAIM, FAM161B, FAM221A, FAM227B, FAM76A,
FAM81B, FANCF, FASTKD1, FBXL13, FBXL2, FBXL5, FBXO15, FBXO3, FECH, FGL2, FLRT3, FMC1, FMC1-LUC7L2, FMO1, FOLR2, FOLR3, FPGT, FRK, FSBP, FUCA1, FUNDC1, GABRB2, GART, GCC2, GFM1,
GGTA1, GHR, GLB1L, GLT8D2, GNAI1, GPATCH2, GPC3, GPHA2, GPR180, GSTCD, GSTM1, GSTM5, GTF2IRD2, GTF2IRD2B, GULP1, GZMA, H4C1, H4C11, H4C12, H4C13, H4C14, H4C15, H4C16, H4C2, H4C3,
H4C4, H4C5, H4C6, H4C8, H4C9, HDC, HDDC2, HEG1, HEMK2, HENMT1, HESX1, HFE, HLF, HMGCLL1, HNRNPA1, HNRNPA1L2, HNRNPA1L3, HOATZ, HOMER1, HORMAD2, HPGDS, HSD17B12, HTR2C, IBTK, ICA1L,
IFT52, IFT56, IFT57, IFT70A, IFT70B, IFT81, IGSF1, IGSF10, IL5RA, IMPACT, IQUB, ISCA1, ISLR, ITCH, ITFG1, ITGA8, ITGB7, ITIH5, JAM2, KANK4, KAZALD1, KCNJ13, KCNU1, KCTD3, KDM1B,
KIAA1143, KIAA1210, KIF20B, KIF9, KL, KLHDC7A, KLHDC8B, KLHL13, KLHL27, KYAT3, LACTB2, LAMB1, LCA5, LGALS12, LGMN, LGR4, LIAS, LINGO2, LPAR3, LRBA, LRPPRC, LRRC17, LRRC34, LRTOMT, LYPLA1,
LYPLAL1, LYRM7, LYRM9, MAEL, MAF, MAL2, MAPDA, MARK1, MATR3, MCM9, MCMDC2, MDH1B, ME1, MEAF6, MED14, MELTF, MEOX2, MGMT, MICU3, MINDY3, MIPEP, MKKS, MLF1, MME, MMP14,
MNS1, MOCS3, MORN2, MPPED2, MRLN, MROH8, MRPS16, MRPS33, MTBP, MTCH2, MTPAP, MYLK4, MYOZ3, NAALAD2, NAGLU, NANOG, NANOGP1, NANOGP8, NAP1L3, NAT1, NAT2, NBEAL1, NDFIP1, NDUFA5, NDUFB5,
NDUFS1, NECAB1, NECAB2, NEK11, NET1, NHLRC1, NHS, NHSL1, NIPSNAP2, NIPSNAP3A, NIPSNAP3B, NLGN1, NME5, NMNAT2, NMNAT3, NPNT, NPR3, NPY2R, NQO1, NR3C2, NREP, NRP1, NSD2, NSL1, NT5DC1,
NTRK2, NUBPL, NUDT10, NUDT11, NUDT12, NUDT21, NUP37, OGN, OLA1, OLFML1, OPA1, ORAI3, OSR1, OTX2-AS1, OXCT1, OXNAD1, PABIR1, PACRG, PACRGL, PAICS, PAIP1, PAQR7, PARP1, PBLD, PCBD2,
PCCB, PCDH7, PDCD2L, PDE5A, PDGFC, PDGFRL, PECR, PEG3, PEX11B, PEX3, PEX7, PFN2, PGAP1, PHF14, PHKB, PIGB, PIGM, PIGX, PIGZ, PIH1D2, PIK3R1, PLAA, PLEKHG5, POFUT1, POLK,
PPHLN1, PPIP5K2, PPM1B, PPP1R1C, PPP1R2, PPP1R2B, PPP1R2P1, PPP1R42, PREPL, PRKG1, PRMT6, PRND, PRORP, PRSS23, PRSS35, PSMA5, PTGDR, PTGER3, PTGFR, PTN, PTPRB, PTPRN2, PUS10, QTRT2, RAB11A,
RAB2A, RAB37, RABGAP1L, RAD52, RAMAC, RAMACL, RAMP2, RBM3, RBM4, RBM41, RCN2, REEP1, REEP3, RERGL, RFXAP, RHNO1, RHOBTB1, RIMKLB, RINL, RMDN1, RNF14, RNF170, RNF5, RNFT1, RPE65,
RPGRIP1L, RPL15, RPS3A, RRM2, RSPH4A, RSPO3, RSRP1, RTN4IP1, RTRAF, RWDD2B, SAMD12, SAXO6, SCFD1, SCOC, SCP2, SDCCAG8, SDHAF3, SDHAF4, SDHD, SECISBP2L, SELENBP1, SELENOP, SENP7, SEPTIN11, SEPTIN2,
SFRP2, SFRP4, SGK3, SH3D19, SHISA3, SHPRH, SHROOM4, SHTN1, SIDT1, SKA2, SKIDA1, SLC15A1, SLC16A14, SLC16A2, SLC18B1, SLC20A2, SLC25A13, SLC26A2, SLC26A4, SLC26A7, SLC2A12, SLC30A1, SLC30A3, SLC35A1, SLC35E3,
SLC35F5, SLC35G1, SLC38A4, SLC38A6, SLC40A1, SLC47A1, SLC47A2, SLC4A5, SLC4A8, SLC5A5, SLC66A3, SLC7A11, SMC6, SMIM12, SMIM8, SNRPF, SNRPN, SNURF, SNX29, SNX29P2, SNX4, SOHLH2, SOSTDC1, SPA17, SPAG1,
SPAG16, SPAG6, SPAG8, SPATS1, SPEF2, SPG7, SPIN4, SPRYD7, SRBD1, SRI, SRSF3, SS18, SSPN, SSR3, SSX2IP, ST6GAL2, SUB1, SUCLG2, SUOX, SYBU, TAB3, TADA3, TAF4B, TAF9B, TARBP1,
TASP1, TATDN3, TCEAL8, TCF21, TCTN1, TENM2, TFAM, THNSL1, THSD4, TLCD1, TM6SF2, TM7SF2, TMC7, TMEM106B, TMEM116, TMEM128, TMEM14A, TMEM150C, TMEM161B, TMEM168, TMEM17, TMEM182, TMEM185A, TMEM218, TMEM231,
TMEM232, TMEM237, TMEM254, TMEM267, TMEM37, TMEM38B, TMEM67, TMEM88, TMPRSS3, TMX4, TOMT, TOR1AIP1, TRAM1L1, TRAPPC13, TRAPPC6A, TRDMT1, TRDN, TREML4, TRIM45, TRPC6, TRPM3, TRUB1, TSEN2, TSPAN6, TSPAN8,
TTC12, TTC8, TTK, TTLL9, TUBGCP5, TUSC3, UACA, UGT3A1, UGT3A2, ULK2, UNC5C, UPF3A, UPRT, UQCRC2, UQCRQ, USP51, VCAM1, VEZT, VMA22, VPS4B, WDPCP, WDR17, WDR26, WDR35, WDR93,
WLS, WNT9A, YEATS4, ZBTB20, ZBTB3, ZC2HC1A, ZCCHC4, ZCRB1, ZMAT1, ZMYM6, ZNF25, ZNF436, ZNF474, ZNF486, ZNF493, ZNF506, ZNF518A, ZNF600, ZNF679, ZNF709, ZNF722, ZNF735, ZWILCH
